Organism: Homo sapiens
Source: Enrichr library Sciplex Drug Perturbation Signatures 2025
Set type: genes differentially expressed after treatment with a drug or compound
Resource: https://jaspar.elixir.no/

Up-regulated or higher (498):
MANBA, SGMS1, ODR4, RO60, CCS, KDM4C, CHCHD2, HBA1, ZNF398, UBE2R2, TPI1, BSDC1, TMEM41A, EIF2AK4, SET, GALNT11, FAM184A, TNRC6B, COMMD10, MBTPS1, VPS13D, AFG1L, HBG2, TSEN2, KDM4B,
RTL10, PLIN3, GPANK1, TMEM39B, DNAAF9, IMMP2L, DYRK1A, ZNF644, PROC, EPB41, NUBPL, BMP2K, PTBP1, ACVR1, DLG5, MACO1, MCPH1, MTHFR, SLMAP, KPNA4, RELN, SCARB2, HIVEP1, MRPL42, SEC16A,
DCP1A, OXSR1, TMEM33, GTF2E2, TOP1, URB2, SUPT3H, BICD1, HDGF, PPARA, CLTC, CCND3, SMC3, SEPTIN6, DMXL1, SREBF2, TUSC3, CHD4, RAB3GAP2, TANK, ITGA5, GFOD1, SMG7, SLC7A11, PITPNM2,
HERC4, SORBS1, ATAD2B, ARHGAP11B, SHROOM1, SAFB, FCHSD2, CHSY1, PFN1, RSL1D1, KHDC4, GTF2IRD1, SFPQ, STMN1, R3HCC1L, MYO9A, UGGT1, MBNL2, DNAJC9, NSD1, ARAP3, TRAPPC8, PIK3CB, SMARCC2, CNOT6,
KIF16B, CNST, HNRNPD, WDR70, NUP62, ASPH, KIF13A, UTP18, TASOR2, SPATS2, LRRFIP2, NUCB1, TYW1B, SNRPD3, CCDC82, MYH10, RPN1, KLHL18, CHST11, XPOT, EXO1, REXO1, TTC17, GSE1, LSR,
PHF20, ZNF215, BRD10, ADD1, AFF1, PGM2L1, TRAPPC9, ARMC8, ATXN7L1, SOAT1, FLNB, LARP1, RNMT, OGA, FLT1, SPICE1, RAB10, UBE2H, ATG7, PLA2G12A, RFWD3, RERE, PHTF2, ANO6, CMSS1,
CFDP1, BAZ2B, PHF21A, BLM, GALNT10, DENND4A, RPS5, PIGL, TRIO, USP24, ADAMTS6, DCAF1, EIF3E, BAIAP2L1, RPS3A, ATP1A4, TAX1BP1, CHCHD3, RPN2, TANGO2, CLNS1A, WDR33, BCAT1, RABEP2, AHDC1,
BTN3A3, NBEAL1, ARID1A, FBXO31, RHAG, MAN1A1, PTDSS2, FBXW11, ANK3, BCR, VCL, TTC3, MYB, PIK3C3, SFXN4, FOXO3, SKA2, QPRT, E2F3, COPA, KSR1, MED13L, PIGM, BSG, DCAF16,
PHACTR2, ATP6V0B, FGD6, CD47, CARNMT1, RERG, CD81, TM9SF4, ZBTB20, ZNF397, HSDL2, ANAPC5, DHDDS, PCM1, INPP5F, TIMP1, FNBP4, TPX2, GAD1, BCKDHB, MYCBP2, TAF4, TANC2, RBM28, RPTOR,
CDH12, MPHOSPH8, ATP5F1B, SPG11, LMAN1, GAPDH, NDUFA10, HDAC3, ACER3, SND1, ENSA, ZFAND6, AFG2A, POLR3E, PLEKHA2, RAP1A, PPP4R2, SLAIN2, PPIL2, SYCP2L, ANP32A, DSG2, CYFIP1, RYBP, ZC3H7B,
SRP14, RBBP5, CAPN15, RENBP, ZC3HAV1, EXOC6, ATP5PB, FAXDC2, MYO19, TRIM28, CLIP1, CARM1, WWC2, PRKAR2B, ABI1, AUH, FAM78A, EXOC2, CNOT4, RICTOR, MORF4L1, ISYNA1, ASCC3, GOLM2, XIAP,
ACLY, NSD3, PRKAG1, DDX56, TFDP2, ASCC1, POLR1B, SLC38A6, ZKSCAN1, RPL5, GNA12, SLCO2B1, MTREX, HINT1, ZNF609, MAFG, HBG1, UBAP1, CAMKMT, DTL, RPS6KC1, ZNF431, RPL27, ELAPOR2, FAM120B,
YWHAG, SWI5, UBE2E3, CD58, CNKSR3, DFFA, DHRS3, PSMA7, INTS7, ZFAND3, CMC2, CYP20A1, TPT1, ADAR, POLR2B, RPL15, UBE2K, EPB41L2, HIBADH, CSDE1, MCM6, ZNRF1, APBA2, SLC35F5, DCTN4,
CDC42BPA, NR6A1, EIF2B1, TBC1D22B, DGKH, LYRM4, MLLT10, EIF3A, ZNF100, TBXAS1, SERTAD2, CDK6, UNC13B, KCNH2, ITSN2, RAB22A, MAP4K3, PGPEP1, WNK1, PHIP, NDC1, NSUN4, YY1, CCNT2, EI24,
ATIC, CSPP1, SERPINH1, PRKCA, PSMD5, NUB1, ATM, CPED1, RACK1, CHEK1, SDCCAG8, IKZF1, RNF24, DNAJA3, DMWD, ADAMTS14, TNRC6A, PEAK1, GYPB, GBE1, TAF5L, MACF1, TRIM37, TRPC4AP, PSME3IP1,
YOD1, DTNBP1, GIGYF2, PSMA1, ST3GAL2, POLR3A, LARP1B, PTPRJ, SULF2, TMEM192, ASH1L, SERGEF, SLC25A3, PANK3, STRBP, MAPKAPK2, SLC3A2, TUBB, RNF4, SS18, HDAC7, RNF11, GTF2H3, ZMYND8, DEK,
ZCCHC7, FER, HYCC2, EIF2AK2, ANKFY1, YIPF3, CSNK1G3, WDR4, GPBP1L1, CPPED1, METTL15, LIMS1, CLEC16A, SEPTIN11, PIK3C2A, GABRG3, LRBA, TRIM56, JARID2, CDC42SE2, ILF3, OSBPL8, RNF130, ABI2, DCUN1D1,
SPIRE1, PSMD3, ACD, JUP, ZDHHC17, ZNF395, DENND6A, AK1, MICU1, BPTF, NFIA, PTBP2, VDAC1, PLCL1, RSBN1, SNX14, MED13, ZC3H13, MAML2, FANCL, RPL35A, PLEC, NSD2, MYADM, EDARADD,
USP34, KEAP1, MBNL1, USP54, YIF1B, ABCC1, HMGA1, CCDC91, NCOA1, GOLGA2, STX8, RPRD1A, RPS21, MACROH2A1, TSR1, COA1, KLHL5, USP8, SMARCC1, SRGAP2C, CRTC1, LTAP1, ASXL2, ZNF83, PKM,
RANBP2, MAP4, ARID3A, JMJD1C, PKN1, NUMA1, COP1, UBXN2A, DYNC1H1, MPRIP, SNX9, FHIT, AFG3L2, STAU2, ARPC5L, ANKRD11, FNBP1, DNAJC11, FBXO42, RPS12, DNAJC16, VIM, EEF1A1

Down-regulated or lower (499):
CTBP2, PPP3CC, FGF13, HDAC8, GAB2, CHKA, GALNT2, HP1BP3, CAMTA1, RPL11, QRICH1, EYA3, CORO1C, FKBP5, SEMA3A, KIF14, PLEKHB2, WDR59, DNMT1, MBD5, CLINT1, AGO1, HSP90B1, NCAPD2, DLG1,
LPIN1, MAPKAP1, RANBP1, AHCTF1, SEL1L3, MRRF, SERF2, ELOVL6, MPG, PTPRC, ATP1B3, SF3A3, USP32, GLO1, ADGRV1, DCHS2, MARCHF6, EPS15, IGF2BP2, TRPM7, SLC25A2, KDM5B, KLF6, PRKCB, VMP1,
IGF2BP1, RASSF3, CNTRL, RAP1B, GDA, HPCAL1, STARD3, POTEF, RHOT1, CRKL, MDN1, ATL2, STRN3, CLASRP, SCD, LRP6, CCDC88A, DSTYK, POM121C, CCDC47, TUT4, MRPL37, CD46, AMBRA1, ECPAS,
TTC7B, DNM2, SRRM2, VWA8, SIPA1L1, PCSK7, NDUFS4, SBNO1, DNAJB6, ANP32B, SCARB1, PFKP, AAK1, RHBDD1, NUFIP2, HNRNPC, IQGAP1, SSR1, USP9X, SCFD2, RPS6, EPRS1, CRPPA, RUNX1, SENP5,
RORA, COASY, ADIPOR2, HMMR, PPIB, SACK1A, CLASP2, AMOTL1, EPHB6, CAPNS1, PICALM, KLHDC10, PTGES3, FRRS1, ZNF292, S100PBP, SLC33A1, GINM1, SPPL2A, SEC11A, FAF1, NIPSNAP2, SAMSN1, NAA25, ALG13,
CDCA2, PTK2, SLC2A3, PRKAA1, RHEB, SEC24C, HSPA5, ANKRD27, KPNA6, FDPS, RPL29, SPAG9, THRAP3, STAT5B, POFUT4, HDLBP, INSIG1, SIK2, ESRRB, CPEB3, ARL15, HNRNPA3, MCM3AP, ZMYM1, RPSA,
RAP1GDS1, BCL2L1, SMCHD1, PRPF40A, NFATC3, ECM1, PSMD14, CBFA2T2, P4HB, KDM6A, UPF2, NR1H2, PARPBP, AP1G1, SNX4, MMAB, SETX, GSTK1, IKBKB, PCED1B, TBCD, WDR44, FAM216A, CCT6A, CEP85L,
TUBGCP4, KANSL1, EHMT2, ARHGAP11A, TGFBR1, ZNF146, ADPGK, LRIG2, TBC1D5, NUP210, ENPP3, RABGAP1L, HSP90AB1, OXCT1, YES1, GSTO1, DNAJC5, DCAF7, HSP90AA1, CENPF, UBE2D3, CARD11, UBAC1, TATDN1, WDFY2,
RAB1A, CCDC57, SUSD6, ARHGAP18, PPP6R2, UFD1, RBM5, DOCK8, FRYL, CAPZA1, ABL1, RPS16, ATP2A2, NCAPG2, PRKD3, TAF1, RPS3, RHOA, PHACTR4, ELOVL5, H2BC15, SERINC3, MRPS27, CNOT1, CPSF6,
TSC22D2, ARID4B, ZYG11A, STIL, XRRA1, REV3L, MTMR14, TMEM87A, PTPN2, RIPOR3, DLGAP3, ZFR, PABPC1, ATAD2, FAM222B, TRIM27, IFT25, XPR1, SESN2, KIAA0319L, HIP1, STT3B, NIPSNAP1, SRMS, SPRED1,
GDI2, PTBP3, GLCCI1, TFB1M, SLC7A5, KAT6A, HOOK3, GIPC1, TMEM59, SOX6, PA2G4, GART, SEMA4B, RTN3, AKAP11, NMU, CFAP251, YY1AP1, BRAF, DENND1B, KHSRP, NME7, RAD51B, PLCB1, FLNA,
CEP152, GTF2I, ANLN, LMNB2, SH2B3, SLC9A1, TMPO, CEP170, EWSR1, TFRC, COG5, CEP192, UQCC1, MMS22L, CTNNA1, CCNI, PI4KA, STK11, PPM1G, RHCE, TLK1, FAM178B, ATP6V1H, PPARGC1B, ATG14,
SLC25A16, EXOC4, RAPGEF2, ARHGAP35, ASXL1, PPRC1, PSME4, NPTN, PDIA4, GLUL, GPHRA, PRR14L, UBE2L3, SMURF1, DMTF1, TIPRL, LRP8, AP2B1, RTN4, DPY19L3, PPP1R12A, TAF15, RPS6KA3, CDK13, NRDC,
ANKRD12, SNAP29, REV1, TNPO2, NUP93, CSNK2A2, UBE2N, HNRNPA1, RHOBTB3, USP37, NOL11, ENO1, RPLP0, RCOR1, FBXO11, CSE1L, TRA2A, SCAF8, MEF2C, PTPRB, TXNIP, PARD6B, ACTR2, ARID1B, SUSD1,
RHOH, SNRPA, MZT2A, MELK, YEATS2, CTCF, NBAS, RAB3GAP1, TAF4B, PIKFYVE, NUP107, PHC3, AOPEP, DHCR24, HECTD4, PEX14, TMEM209, TMBIM6, ZNF121, ST3GAL3, TAF2, USP6NL, STAMBP, CLIP2, ZNF721,
TTC28, SETD2, SUPT6H, HLCS, SMYD3, YARS1, TNKS, RNF168, TGFBR3, ACSL4, AHI1, IDI1, DTD1, H2BC11, RPL8, AKAP8L, RBM14-RBM4, SCN9A, IREB2, CFH, PPM1E, MRTFA, UBR1, BOD1L1, BLTP3A,
TBC1D14, ABHD18, SLC6A6, STX12, XRCC5, PLOD1, ST6GAL1, TPCN1, ADARB1, SSRP1, SRPK1, ACSS2, TBK1, LPGAT1, HSPD1, KDM1A, WWOX, CAB39, NMT1, EIF4G1, PAIP2, RBM15, MAML3, PRPF3, DYNC2I1,
ELOF1, UBE2G2, PTK2B, PRELID2, CSNK1A1, RSBN1L, GLYR1, NCOA4, ATF5, UNC13D, KNL1, NAP1L4, SCAP, PIP4K2A, GNAQ, SLC4A2, TMEM165, MAP4K5, ITCH, TADA2A, FBXW7, ARPC2, MKLN1, ARL8B, PTPN7,
TAOK3, RPL12, TMEM181, PTPN4, NUDC, GAN, NQO2, PUM2, ATG5, STRIP2, UBE2G1, PPP2R2A, LARS1, MYO1D, FBXL17, UBE2O, AHCYL1, STK24, TFCP2, SOS1, MAP4K4, BAZ2A, FAM117A, BAZ1A, NR3C1,
CTSD, HSF1, TOP2A, PPP1CA, GNPAT, TNFRSF10B, MBTD1, SCFD1, CNOT10, PUM1, CCM2, SLC39A11, STIM1, SRRM1, AGO2, FBXL13, IPO9, PITPNA, HBE1, PHKB, EZR, MARCHF3, MIB1, KAT6B

Set: K562 PHA-680632 10NM 24H
